Organism: Homo sapiens
Source: Enrichr library LINCS L1000 Chem Pert
Set type: genes differentially expressed after treatment with a drug or compound
Resource: https://clue.io/

Up-regulated or higher (141):
- CD55 (CD55 molecule (Cromer blood group))
- TES (testin LIM domain protein)
- RPL36 (ribosomal protein L36)
- CEMIP (cell migration inducing hyaluronidase 1)
- GPRC5A (G protein-coupled receptor class C group 5 member A)
- PLPP3 (phospholipid phosphatase 3)
- CORO1B (coronin 1B)
- PKD1P1 (polycystin 1, transient receptor potential channel interacting pseudogene 1)
- OPHN1 (oligophrenin 1)
- TPP1 (tripeptidyl peptidase 1)
- TAF10 (TATA-box binding protein associated factor 10)
- NRIP1 (nuclear receptor interacting protein 1)
- MAGEA12 (MAGE family member A12)
- ZBTB43 (zinc finger and BTB domain containing 43)
- TSPO (translocator protein)
- CCDC85B (coiled-coil domain containing 85B)
- PLSCR3 (phospholipid scramblase 3)
- LYPD1 (LY6/PLAUR domain containing 1)
- ACP6 (acid phosphatase 6, lysophosphatidic)
- LGALS4 (galectin 4)
- GATAD1 (GATA zinc finger domain containing 1)
- H1-2 (H1.2 linker histone, cluster member)
- MAF (MAF bZIP transcription factor)
- SQSTM1 (sequestosome 1)
- LOC100272216
- C1RL (complement C1r subcomponent like)
- CHAC1 (ChaC glutathione specific gamma-glutamylcyclotransferase 1)
- CKB (creatine kinase B)
- KCNMA1 (potassium calcium-activated channel subfamily M alpha 1)
- MVP (major vault protein)
- SUCLG2 (succinate-CoA ligase GDP-forming subunit beta)
- SYNJ2 (synaptojanin 2)
- SRPX (sushi repeat containing protein X-linked)
- MEIS1 (Meis homeobox 1)
- H2AC6 (H2A clustered histone 6)
- NUPR1 (nuclear protein 1, transcriptional regulator)
- GAS1 (growth arrest specific 1)
- SNHG32 (small nucleolar RNA host gene 32)
- EFEMP2 (EGF-like fibulin extracellular matrix protein 2)
- MINDY1 (MINDY lysine 48 deubiquitinase 1)
- LOC399491
- NPDC1 (neural proliferation, differentiation and control 1)
- H2BC12 (H2B clustered histone 12)
- RBKS (ribokinase)
- CPNE3 (copine 3)
- LTBP3 (latent transforming growth factor beta binding protein 3)
- AHNAK2 (AHNAK nucleoprotein 2)
- DUSP10 (dual specificity phosphatase 10)
- TSPAN4 (tetraspanin 4)
- RPS6KA2 (ribosomal protein S6 kinase A2)
- SSPN (sarcospan)
- GOLGA8B (golgin A8 family member B)
- HP (haptoglobin)
- TBC1D9B (TBC1 domain family member 9B)
- DCN (decorin)
- SYT17 (synaptotagmin 17)
- R3HDM2 (R3H domain containing 2)
- COL8A2 (collagen type VIII alpha 2 chain)
- QARS
- TCTA (T cell leukemia translocation altered)
- BHLHE41 (basic helix-loop-helix family member e41)
- LOC100507619
- HIGD2A (HIG1 hypoxia inducible domain family member 2A)
- PER3 (period circadian regulator 3)
- WDR13 (WD repeat domain 13)
- IGFBP3 (insulin like growth factor binding protein 3)
- HLA-DQA1 (major histocompatibility complex, class II, DQ alpha 1)
- LMO3 (LIM domain only 3)
- ZNF277 (zinc finger protein 277)
- H2BC12L (H2B clustered histone 12 like)
- CAMK2N1 (calcium/calmodulin dependent protein kinase II inhibitor 1)
- SLC67A1 (solute carrier family 67 member 1)
- MXI1 (MAX interactor 1, dimerization protein)
- C2 (complement C2)
- PGAP3 (post-GPI attachment to proteins phospholipase 3)
- COL1A1 (collagen type I alpha 1 chain)
- HNMT (histamine N-methyltransferase)
- RBCK1 (RANBP2-type and C3HC4-type zinc finger containing 1)
- CAPN3 (calpain 3)
- RMDN1 (regulator of microtubule dynamics 1)
- ERBB3 (erb-b2 receptor tyrosine kinase 3)
- CDK19 (cyclin dependent kinase 19)
- VPS51 (VPS51 subunit of GARP complex)
- OXA1L (OXA1L mitochondrial inner membrane insertase)
- LPAR1 (lysophosphatidic acid receptor 1)
- MXRA5 (matrix remodeling associated 5)
- CP (ceruloplasmin)
- KLF5 (KLF transcription factor 5)
- PTGES (prostaglandin E synthase)
- ITPRID2 (ITPR interacting domain containing 2)
- LDLR (low density lipoprotein receptor)
- OGT (O-linked N-acetylglucosamine (GlcNAc) transferase)
- TMEM87A (transmembrane protein 87A)
- H2BC5 (H2B clustered histone 5)
- PRAF2 (PRA1 domain family member 2)
- NPIPA1 (nuclear pore complex interacting protein family member A1)
- DALRD3 (DALR anticodon binding domain containing 3)
- USP22 (ubiquitin specific peptidase 22)
- CCNG2 (cyclin G2)
- DDX21 (DExD-box helicase 21)
- DARS1 (aspartyl-tRNA synthetase 1)
- DHRS3 (dehydrogenase/reductase 3)
- TENT5A (terminal nucleotidyltransferase 5A)
- SPATA20 (spermatogenesis associated 20)
- RHOV (ras homolog family member V)
- NEAT1 (nuclear paraspeckle assembly transcript 1)
- MUC5B (mucin 5B, oligomeric mucus/gel-forming)
- PLPP2 (phospholipid phosphatase 2)
- IGBP1 (immunoglobulin binding protein 1)
- FOXN3 (forkhead box N3)
- SCAND1 (SCAN domain containing 1)
- BEX1 (brain expressed X-linked 1)
- IRS2 (insulin receptor substrate 2)
- LETMD1 (LETM1 domain containing 1)
- WIPI1 (WD repeat domain, phosphoinositide interacting 1)
- CEACAM6 (CEA cell adhesion molecule 6)
- IMPDH2 (inosine monophosphate dehydrogenase 2)
- TSPAN8 (tetraspanin 8)
- MYO6 (myosin VI)
- FOXO4 (forkhead box O4)
- FAM8A1 (family with sequence similarity 8 member A1)
- EPS8 (EGFR pathway substrate 8, signaling adaptor)
- MAGEA3 (MAGE family member A3)
- NRN1 (neuritin 1)
- EIF3L (eukaryotic translation initiation factor 3 subunit L)
- ATP9A (ATPase phospholipid transporting 9A)
- FNBP1 (formin binding protein 1)
- ALDH3A2 (aldehyde dehydrogenase 3 family member A2)
- NT5E (5'-nucleotidase ecto)
- CHI3L1 (chitinase 3 like 1)
- ATF4 (activating transcription factor 4)
- ALDH6A1 (aldehyde dehydrogenase 6 family member A1)
- GGA1 (golgi associated, gamma adaptin ear containing, ARF binding protein 1)
- POLR1D (RNA polymerase I and III subunit D)
- ADGRE5 (adhesion G protein-coupled receptor E5)
- MAGEA6 (MAGE family member A6)
- POLD4 (DNA polymerase delta 4, accessory subunit)
- WDR45 (WD repeat domain 45)
- ORAI3 (ORAI calcium release-activated calcium modulator 3)
- ABCC3 (ATP binding cassette subfamily C member 3)
- SPINK1 (serine peptidase inhibitor Kazal type 1)

Down-regulated or lower (118):
- AKR1C1 (aldo-keto reductase family 1 member C1)
- AKR1C2 (aldo-keto reductase family 1 member C2)
- AKR1C3 (aldo-keto reductase family 1 member C3)
- ALDOC (aldolase, fructose-bisphosphate C)
- ANPEP (alanyl aminopeptidase, membrane)
- BIRC2 (baculoviral IAP repeat containing 2)
- BIRC5 (baculoviral IAP repeat containing 5)
- CCNA2 (cyclin A2)
- CCND3 (cyclin D3)
- CD24 (CD24 molecule)
- CD36 (CD36 molecule (CD36 blood group))
- CDC20 (cell division cycle 20)
- CDC25A (cell division cycle 25A)
- CDC6 (cell division cycle 6)
- CDK1 (cyclin dependent kinase 1)
- CDKN3 (cyclin dependent kinase inhibitor 3)
- CENPU (centromere protein U)
- CHST15 (carbohydrate sulfotransferase 15)
- CKS1B (CDC28 protein kinase regulatory subunit 1B)
- CKS2 (CDC28 protein kinase regulatory subunit 2)
- COL4A1 (collagen type IV alpha 1 chain)
- CRYAB (crystallin alpha B)
- CSRP2 (cysteine and glycine rich protein 2)
- CSTA (cystatin A)
- CTSZ (cathepsin Z)
- DCK (deoxycytidine kinase)
- DLGAP5 (DLG associated protein 5)
- DSE (dermatan sulfate epimerase)
- DTL (denticleless E3 ubiquitin protein ligase adapter)
- ECT2 (epithelial cell transforming 2)
- EFEMP1 (EGF-like fibulin extracellular matrix protein 1)
- EIF4G1 (eukaryotic translation initiation factor 4 gamma 1)
- EPHA3 (EPH receptor A3)
- EREG (epiregulin)
- FEN1 (flap structure-specific endonuclease 1)
- FSTL1 (follistatin like 1)
- GALNT14 (polypeptide N-acetylgalactosaminyltransferase 14)
- GCLM (glutamate-cysteine ligase modifier subunit)
- GGH (gamma-glutamyl hydrolase)
- GINS1 (GINS complex subunit 1)
- GINS2 (GINS complex subunit 2)
- GZMB (granzyme B)
- H2AZ1 (H2A.Z variant histone 1)
- H2BC8 (H2B clustered histone 8)
- H4C3 (H4 clustered histone 3)
- HBD (hemoglobin subunit delta)
- HMGB2 (high mobility group box 2)
- HOXC6 (homeobox C6)
- HPRT1 (hypoxanthine phosphoribosyltransferase 1)
- HSPA14 (heat shock protein family A (Hsp70) member 14)
- HSPA1A (heat shock protein family A (Hsp70) member 1A)
- ID3 (inhibitor of DNA binding 3)
- KIF20A (kinesin family member 20A)
- KPNA2 (karyopherin subunit alpha 2)
- KRT5 (keratin 5)
- LMNB1 (lamin B1)
- LMNB2 (lamin B2)
- LTF (lactotransferrin)
- MAD2L1 (mitotic arrest deficient 2 like 1)
- MCM10 (minichromosome maintenance 10 replication initiation factor)
- MCM6 (minichromosome maintenance complex component 6)
- MELK (maternal embryonic leucine zipper kinase)
- MLLT11 (MLLT11 transcription factor 7 cofactor)
- MYBL2 (MYB proto-oncogene like 2)
- NEK2 (NIMA related kinase 2)
- NR2F2 (nuclear receptor subfamily 2 group F member 2)
- NRG1 (neuregulin 1)
- OPN3 (opsin 3)
- PBK (PDZ binding kinase)
- PCK1 (phosphoenolpyruvate carboxykinase 1)
- PCLAF (PCNA clamp associated factor)
- PCNA (proliferating cell nuclear antigen)
- PDZK1 (PDZ domain containing 1)
- PFKFB3 (6-phosphofructo-2-kinase/fructose-2,6-biphosphatase 3)
- PGAM1 (phosphoglycerate mutase 1)
- PODXL (podocalyxin like)
- POLE2 (DNA polymerase epsilon 2, accessory subunit)
- PRC1 (protein regulator of cytokinesis 1)
- PROM1 (prominin 1)
- PTGDS (prostaglandin D2 synthase)
- RACGAP1 (Rac GTPase activating protein 1)
- RBMS1 (RNA binding motif single stranded interacting protein 1)
- REEP5 (receptor accessory protein 5)
- RFC2 (replication factor C subunit 2)
- RRM2 (ribonucleotide reductase regulatory subunit M2)
- S100A8 (S100 calcium binding protein A8)
- S100A9 (S100 calcium binding protein A9)
- SCGB1D2 (secretoglobin family 1D member 2)
- SCGB2A2 (secretoglobin family 2A member 2)
- SEPHS1 (selenophosphate synthetase 1)
- SERPINA1 (serpin family A member 1)
- SHC1 (SHC adaptor protein 1)
- SIVA1 (SIVA1 apoptosis inducing factor)
- SNRPG (small nuclear ribonucleoprotein polypeptide G)
- SRGN (serglycin)
- STMN1 (stathmin 1)
- TACC3 (transforming acidic coiled-coil containing protein 3)
- TACSTD2 (tumor associated calcium signal transducer 2)
- TCTN1 (tectonic family member 1)
- TGFBI (transforming growth factor beta induced)
- TGFBR2 (transforming growth factor beta receptor 2)
- THY1 (Thy-1 cell surface antigen)
- TK1 (thymidine kinase 1)
- TMPO (thymopoietin)
- TMSB15A (thymosin beta 15A)
- TPM4 (tropomyosin 4)
- TRIP13 (thyroid hormone receptor interactor 13)
- TSPAN13 (tetraspanin 13)
- TUBG1 (tubulin gamma 1)
- TUSC3 (tumor suppressor candidate 3)
- TYMS (thymidylate synthetase)
- UBE2C (ubiquitin conjugating enzyme E2 C)
- USP1 (ubiquitin specific peptidase 1)
- VDAC1 (voltage dependent anion channel 1)
- VTCN1 (V-set domain containing T cell activation inhibitor 1)
- YME1L1 (YME1 like 1 ATPase)
- ZFP36L1 (ZFP36 like 1 zinc finger CCCH-type)
- ZMYM2 (zinc finger MYM-type containing 2)

Gene set: LJP007 A375 24H-INK-128-10
